Organism: Homo sapiens
Source: Harmonizome dataset CMAP Signatures of Differentially Expressed Genes for Small Molecules
Set type: small molecule perturbation
Association: gene-small molecule associations by differential expression of gene following small molecule perturbation
Measurement: gene expression by microarray

Increased expression (100):
HIVEP3, FOXN3, GYG2, PHF8, FFAR2, SPINK4, SECTM1, SGCE, KIAA0509, S100A8, CNTN1, CSF1, NDUFAF5, CCDC198, SORBS3, ADAP2, ZNF444, SPAG8, SLC6A2, GPER1, CSN3, FAM182B, CHN2, CCDC57, CLCN7,
SEMA3B, PDE8B, OR2H2, MRPL41, KCTD7, LARP6, PPP3R1, IRF2BP1, PRO2964, GLRX3, EDN1, CHST4, KCNK5, MID1, GLS, RGS10, PTPN21, CCL22, GPR15, GABBR2, VAMP2, MUC3A, MVB12B, GPLD1, FHL1,
IRF4, TRIM10, BGN, SPAG6, ARHGEF4, MARK4, SMIM14, ZFP36L1, ZMIZ2, GTPBP1, SASH3, PARD3, ALDH3B1, IFNA14, TTC9, SUPT6H, GPM6B, PHOX2B, SCAPER, ALDOB, ADD2, ADGB, B9D1, ERN1, RBFOX1,
SOCS7, MEAK7, GRK4, NEB, ZNF493, ZC3H7B, CDC14B, OLFM1, SLC1A1, WFDC2, TLR2, CPED1, PRELP, ANKLE2, BIN1, MMP3, ABCB9, DRD1, ORAI2, FUT6, XIAP, SPAM1, HLA-DOA, WDTC1, TRA

Decreased expression (97):
ZNF586 BSG SLC22A4 ARHGAP45 R3HCC1L SPRYD7 ZNF227 SMG9 IPO8 BABAM1 RGP1 SYTL2 METTL2B NT5C ZNF804A NME5 MED18 MDM4 TMC7 GALE FRS2 CLCN5 CBR4 ACTG2 TAF15
PCDHB3 TRABD PRKX ZNF675 LMBR1L CFAP44 XK HGSNAT PDP1 QSER1 GABPA NPM3 CHEK2 ZBTB48 CEP170B MAD1L1 CHKB DEAF1 CCDC25 OSMR EEF2KMT SLC35H1 ZCWPW1 GAN SAV1
TCTN1 GTF2I STX1A TM6SF1 GALK1 MYO1E ZNF639 H1-4 ZNF276 H2AC14 HLA-DRB1 NT5E QTRT1 LRRC20 PRMT7 GSTM2 SGTA IFNAR1 LRCH1 MOSPD3 RAB3A IFI6 ATG9A HOOK1 DSCAM
CYP1A1 SCMH1 PLEKHM2 PPP2R1A ROM1 VGF AGPAT3 MFSD12 IFI27 ELMO3 IDI2-AS1 CLN6 CORO1A ARHGEF16 GUCY1B2 MPST ZNF551 ODF2 PRRG4 CIDEC CRELD1 RRP1

Gene list: ketanserin-4995
